Organism: Homo sapiens
Source: BioGRID ORCS
Library: Human CRISPR Library v.1.1 (CRISPRn, knockout, Cas9)
Format: Pool, negative selection
Genes scored: 17995
Analysis: BAGEL
Hit criterion: Score.1 (Bayes Factor) > 0.0
Study: Behan FM (2019), PMID 30971826

Hits (1711):
NAT10, PPWD1, POLR3H, EIF1, TUBG1, EIF5A, XAB2, CHMP6, CDC23, HSPA8, SART3, LAS1L, PRPF8, RAC1, CCNA2, UXT, NOP56, NIFK, RPS15, RPS14, RPS12, RPS11, RPL8, RPL7, RPL6,
RPL5, RPL38, RPL37A, RPL36, RPL34, RPL32, RPL31, RPL30, RPL3, RPL27A, RPL26, RPL23A, RPL23, RPL22, RPL19, RPL18A, RPL17, RPL15, RPL13, RPL12, RPA3, RPA1, RGPD6, RCL1, RANGAP1,
RAN, RAD51, QARS1, PSMD6, PSMC6, PSMC3, PSMB4, PSMB3, PSMA6, PSMA3, PSMA2, PRPF38A, PRPF31, PRPF19, PRELID1, PPIL2, PPAN, POLR3B, POLR2K, POLR2C, POLR2B, POLR2A, POLD1, PMF1, PLK1,
PLGLB2, PKMYT1, PHF5A, PHB2, PHB1, PFDN6, PCNA, PAFAH1B1, LTO1, OGT, NUTF2, NUP85, NSF, NPIPA5, NOP58, NOP16, SNU13, NEDD8, NEDD1, NCBP2, NARS1, CIAO3, NAPG, NAA50, NAA38,
MZT1, MFN2, MED6, MED4, MCM7, MCM2, MAT2A, MAK16, MAD2L1, LSM7, LSM5, LSM3, LSM2, LONP1, KPNB1, KIF23, KIF11, ISCU, IPO13, INTS6, IARS1, HMGCS1, H2BC15, H2BC7, H2BC3,
HINFP, HIC2, HAUS6, HAUS5, HAUS3, HAUS1, GSPT1, GPN2, GPN1, GMPPB, GINS2, GGPS1, FAM86B1, ESPL1, ERH, EIF4E, EIF1AX, EEF2, ECD, DYNLRB1, DTL, DNM2, DHX9, DHDDS, DBR1,
DARS1, CTCF, CSE1L, CRNKL1, INTS11, CPSF3, COPS5, COPB2, COPB1, CNOT3, CLP1, CKAP5, CDT1, CDK9, CDK1, CDC27, CDC16, CCT6A, CCT3, CCNK, BCL2L2-PABPN1, BANF1, ATP6V1C1, ATP6V1A, ATP6V0D1,
ATP6V0C, ATP5PB, ATP5F1A, ATP2A2, ARL2, ARF4, ANAPC10, ALG1L1P, AFG3L2, ACTR10, ABCE1, AARS1, YRDC, YARS1, WEE1, WDR33, VPS25, VCP, UPF2, UBTF, UBL5, UBE2I, UBA52, POLR1F, TSR2,
TRAPPC8, TMED10, TIMM13, THOC2, TCP1, TBCB, TARDBP, SSU72, SRSF2, SRP68, SRP54, SRP19, SPDL1, SPC24, SNW1, SNRPG, SNRPF, SNRPE, SNRPD3, SNRPD1, SNRPA1, SMU1, SLU7, PRELID3B, SF3B5,
SF3B3, SF3B6, SF1, SEC61A1, SBDS, SARS1, SAP30BP, SACM1L, RUVBL2, RRM1, RPSA, RPS8, RPS7, RPS4X, RPS3, RPS28, RPS23, RPS21, RPS20, RPS19, RPS18, RPS16, RPS15A, SOD2, PUF60,
CENPK, TOP2A, SNRNP25, SUPT16H, INTS9, EIF3D, HEATR1, NRDE2, RIC1, POLR2E, MIS12, KIN, EIF3B, ACTR2, RPL7L1, CTDP1, SPC25, MED11, GTF2E2, WDR75, DKC1, RBX1, AURKB, THOC7, SF3B4,
RPA2, TUBGCP4, RBMX, KRTAP5-10, VPS28, CHMP2A, ALDOA, HAUS4, IGBP1, BRF2, USP5, UFD1, RPL7A, CHCHD4, TRMT112, RCC1, GMPS, RPS2, RPL36A, SYMPK, DDX54, WDR77, NCBP1, SPOUT1, ILF2,
PGD, GTF2E1, ACO2, RFC2, RRN3, NUF2, BUB3, TICRR, UTP6, FAM50A, TAF6, CCT8, SNRNP200, RIMBP3B, EIF3A, TBCD, MDN1, LUC7L3, COPS6, POLR1B, RACK1, MT1A, TAFAZZIN, LYRM4, GPKOW,
ELL, SRSF3, DDOST, SS18L2, MAGOH, ALG1, GINS1, AQR, H3C13, CAPZB, CDC42, TANGO6, SRSF1, DYNC1I2, VARS1, HNRNPK, NPLOC4, PCBP1, SUPT5H, MARS1, TUBGCP2, CPSF2, EXOC3, RSL24D1, COPG1,
NUBP1, EIF4A1, DDX24, TBL3, EPRS1, HSPE1, CENPM, SCFD1, SKP1, GTF2B, RPS13, POLR3A, FAU, EIF3F, RFC5, RBM17, GTPBP4, CDC7, RRP7A, YAP1, BIRC5, U2AF2, GTF2A2, U2AF1, TRAPPC1,
RPS27A, SDAD1, TTC27, PRPF4, RPAP1, SMG1, TTC1, KARS1, NUP160, EFTUD2, ARFRP1, KANSL2, TARS1, DCP2, PSMG4, PPP2R2A, UPF1, RRP9, ANAPC1, BMS1, WDR70, USP39, TUBGCP3, SNRNP27, PMPCB,
EIF2B2, COPZ1, SMG5, RPL11, GINS4, PSMA5, NUP93, METAP1, FARSB, MARK2, TRAPPC3, DDX47, RPLP1, UBE2M, SF3A3, POLR2G, EFL1, PMPCA, GNL3, HNRNPL, ABCB7, ATP5F1D, SRSF7, PRAMEF6, ARIH1,
INTS2, ALG2, ORC6, LCE1E, NAPA, PSMA1, ATP6V1E1, ZBTB35, HNRNPH1, H2AC14, EIF2B3, TSG101, MAD2L2, RPL10A, CHEK1, ATP5F1C, ZWINT, KAT8, SEC13, NSL1, ADSL, THOC5, GRPEL1, IDH3A, ZCCHC9,
ELAC2, SPCS3, RPL13A, PSMA7, PPP1R8, RPS5, SMC3, WDR43, TXNL4B, POLR2F, NMD3, BRF1, SDE2, ACTL6A, PSMB5, POLA2, POLR3K, DHX8, LSM4, CINP, UTP18, NKAP, PMF1-BGLAP, UTP15, XRCC6,
DCTN6, RRS1, EXOSC9, ATXN10, EIF4A3, SNRPB2, DDX56, DIMT1, TAF1C, POLR3F, TOPBP1, ASCC3, CHAF1B, DHX37, RAE1, EIF2S3, SMC4, UTP4, ARMC7, INTS7, RACGAP1, DHX15, CARS1, NUP133, SMC1A,
FCF1, H2BC21, TFIP11, NUP88, RIOK2, PLRG1, UTP20, STX18, WDR18, PDCD11, DAD1, DCTN3, CHAF1A, RPP38, RIOK1, RBM25, PSMA4, SNRNP70, FBXW11, PSMB2, IPO11, POP5, PES1, ERCC3, SLC25A3,
RFC4, LARS1, DDB1, PSMD3, NDC80, RPP14, THOC1, DDX21, PAM16, MCM5, CRCP, NSA2, NUP205, ZNF407, KIF18A, MED31, ARPC3, CSNK1A1, DDX59, HCFC1, TRIAP1, KCMF1, MT1E, PRPF38B, EIF2B4,
RPLP0, DTYMK, POLR2L, INTS3, H2BC9, PSMB1, NOL9, PIK3C3, PCBP2, ISCA1, EIF2B5, CENPN, RABGGTB, PSMD2, ARPC4, PSMC1, PSMD11, TP53RK, RINT1, HSP90B1, EXOSC6, SF3B2, COPS8, TOP1, NUP155,
FECH, POLR1H, CDK7, SOD1, HAUS7, DMAP1, MEPCE, RARS1, DUT, USP17L5, CRLS1, NUS1, NAA20, RBBP8, SEM1, WDR7, ANKLE2, TUT1, USPL1, PPP1R12A, EIF2S2, MFAP1, UTP25, CENPC, FIP1L1,
RSL1D1, INTS4, EIF3CL, CRKL, TONSL, SUPT6H, BRIX1, MED21, COPA, ALG11, RHEB, RPF2, PRPF6, CDC20, MT1H, SNF8, POLR3E, ATP5PD, PSMD12, CTR9, TUBA1C, SEC61G, AAMP, TSLIG1, MTREX,
COPS4, NMT1, COPS2, RBBP5, TAF1, CDC6, PPIL4, ANAPC2, POLR1C, NAA15, U2SURP, NRBP1, PPP2CA, MRPS22, NDUFA1, HMGCR, GPS1, SMG6, XRN2, RNF113A, YJU2, MCM6, HARS1, RPL28, PRMT1,
URB2, PSMB7, POLR3C, ATP5MG, DHFR, PPP4C, ARGLU1, DHX16, RBBP4, SNRPB, EIF6, DNAJA3, TMEM242, KRR1, TNPO3, 729574, PHAX, UROD, CDC26, GBF1, NDUFB10, RPF1, POMP, URI1, WDR36,
SENP6, XRN1, BUD23, DONSON, NUP43, DDX41, ZNHIT2, RPL18, MPHOSPH10, AHCTF1, CDC45, NOC2L, RPL27, RRP12, DNAJB6, ATR, SAE1, TUBA1B, MRPL10, LTV1, ZNF335, BCCIP, CDC5L, CDC123, CSTF3,
SNRPD2, EEF1A1, BCAS2, THOC3, FSAF1, HTATSF1, TXNL4A, RBM14, WARS1, POLR2I, DDX10, SF3A2, SF3A1, RUVBL1, RPS9, RPL14, PRIM1, PPP1CB, NUDT21, NRF1, ISY1, DYNC1H1, DSN1, CLNS1A, BUD31,
ADSS2, NDUFS2, CCT2, PPP1R11, DAP3, EIF3I, NOP9, CHERP, TRAPPC2, CSNK2B, PDRG1, SRBD1, AATF, MVK, GNL2, LSG1, GEMIN5, SRRT, ANAPC5, NVL, PRPF18, EXOSC7, TAF1B, ELP4, RNGTT,
FARSA, PWP2, MYC, RBBP6, SSRP1, TTK, ATP6V1G1, NCAPG, CENPW, RRM2, CDC37, WDR25, PLK4, SNAPC4, MED30, NDUFB7, PSMD14, GUK1, EIF1AD, RPS24, NOLC1, NDUFA9, GTF2A1, MYBBP1A, NBPF4,
CDC73, ICE1, ALYREF, HNRNPC, EIF2S1, CCT7, NUMA1, ZRSR2, PARD6B, SMARCB1, ELP3, WTAP, NDUFB9, EIF4G2, CEBPZ, ALG10B, SMNDC1, WDR3, MRPL32, PRMT5, RBM8A, WDR73, ZPR1, MED20, ANAPC4,
NOL10, PSMG3, TUBGCP6, MED29, EXOSC2, PIK3R4, TAF10, OPA1, MRPL45, THAP1, HAUS8, GEMIN8, ORC1, NUP107, TOP3A, HNRNPM, RABGGTA, FAM32A, MED12, MRPL34, PFDN2, ITGAV, RMP24, EIF5, FNTA,
ATP1A1, MED28, ABT1, WDR12, PNPT1, ZNG1A, MIX23, SLC3A2, NDC1, ATP6V1H, POLE2, TRMT5, H2BC4, RPL4, ATP6V1D, CUL3, LIN9, UBAP1, TOMM22, CCT5, NDUFB3, RRP15, LGALS9C, MRPL38, TRNT1,
MED22, RASA2, RGP1, ISG20L2, TBCE, POLR1A, BYSL, PDCD7, ZBTB17, RPP21, DDX18, DDX20, GAK, UBA1, AFG2A, GTF2F2, VIRMA, RMP64, RPP30, RPS10, CWC22, PLA2G10, VDAC1, AKIRIN2, UBA2,
DPH3, NOL8, PAF1, MCRS1, ARCN1, GTF3C1, PAK1IP1, GARS1, ETFRF1, TPR, BOLA3, COPE, ELOC, GEMIN4, PPIAL4G, TTI1, PGAM1, MTBP, SMARCA5, PKN2, XRCC5, NOL7, NHP2, BUB1, CFAP298,
RPL35, YY1, IARS2, DNAJC19, YAE1, ILF3, PCID2, RPLP2, CCNH, UBE2N, BOP1, NIP7, NUDC, UROS, ESF1, UTP11, EIF3G, DHX38, SYS1, MED27, SAMM50, POLR1E, CIAPIN1, TSR1, ERVW-1,
PGGT1B, TUBGCP5, NOL6, SLC39A7, SMG7, TRAPPC5, POLE, NDUFA11, TRAPPC11, MRPS33, RUMY4, NOL11, KANSL1, UQCRFS1, POP1, PRPF40A, IMP4, YME1L1, PREB, TPT1, MVD, PCYT1A, NOP14, AHCYL1, VPS13D,
XCL1, USP10, RPS29, ZNG1C, RBM19, RFT1, SUGP1, CENPE, RPL21, PSMD13, BRD4, NAA25, NDUFB2, GLRX5, OGDH, DDX49, VCX2, KNL1, DNAJC11, CACTIN, POLD3, PSMC4, MRPL36, HYPK, MAX,
BET1, TMA16, PTPN11, ATP5PO, LETM1, FCGR1BP, LDHA, ZNF830, YBX1, EXOSC4, TFAM, PFN1, CWC25, E4F1, GTF2H2, MMS22L, UBB, MRPL46, SMARCE1, RPL35A, EFR3A, RPS6, PTPN23, ELOB, PCF11,
CTNNBL1, INO80, RPN2, BCLAF1, KANSL3, ACTR8, INTS1, TRIM49D1, NOM1, INO80B, SETD1A, SHQ1, POP4, PSMD1, MCPH1, RTF2, PPIL1, FDX2, IMP3, ELP2, PRPF39, TTI2, CDK12, INCENP, SGO1,
TAF1A, MRPS21, LSM6, HAUS2, CPSF6, POTEM, SRCAP, EIF3C, MCM3, AIFM1, GPR61, CCNL1, DHFR2, MRPL27, DHRSX, EBNA1BP2, KRTAP5-6, PRC1, TOMM40, NAA10, REV3L, BANP, EIF3M, YKT6, NFYB,
ACTR3, COA5, ATP6V1F, ZC3H18, CENPA, MED17, MRPL41, MASTL, CENPL, GABPA, SLC7A5, RAD17, WDHD1, MTOR, ATP5ME, SNRNP35, RHOQ, POLR2D, RPL37, AP2M1, NPM1, MTPAP, NUP214, DDX51, TXN,
SUZ12, ZNF705D, TRMT10C, RTN4IP1, LCE1F, GINS3, MRPS14, FBXL5, PDSS1, COX17, HUWE1, TMA7, SETD2, AP2S1, BRD8, DPF2, CHMP4B, KRTAP9-4, IGF1R, DCTN2, DNTTIP2, SDHC, TAF12, UBE2L3, RAB10,
RNF168, SART1, TRRAP, GPATCH1, PNN, KRT8, H2AC16, USP7, POM121C, HIGD2A, RAD21, DDX52, POLR2H, UTP14A, SNAPC5, NDUFS8, H3C14, DUXA, DDX23, SNAPC1, TRPM7, EXOSC8, SPCS2, GMNN, FBXO11,
SYF2, MED26, GABPB1, RFC3, SLC9B1, EXOSC3, EIF3J, GOSR2, RASA4, PISD, RRP1, MFN1, DCTN5, NOP53, SLC35B1, RPP40, CDK11A, SMC5, ARL1, ESS2, TINF2, RAB6A, CDC40, TAF7, LGALS9,
NDUFB6, SRSF11, RNF20, NDUFA8, GTF2H2C, NDUFB8, TELO2, RPAP2, ARPC2, PPP2R3C, CCDC174, PNO1, ATP6V0B, MRPS18A, DROSHA, IDI1, MTHFD1, IER3IP1, GPN3, CRCT1, UTP23, LIN52, TAMM41, PWP1, NPAT,
POLA1, GGTLC2, DLD, H2AC15, MED10, MMGT1, EWSR1, PELO, HNRNPU, WDR46, SMC6, NIPBL, DLST, VMP1, SSB, NOC4L, CLSPN, NCAPD3, GTF3A, MRPL28, SEL1L, MRPL43, ADAR, TMEM183A, NDUFA3,
DDX5, ATRIP, ACTB, MATR3, POLD2, NGDN, SRSF6, BNIP3, NSUN4, UQCRC2, PABPN1, AK6, NOL12, RBM22, TRIM49, CPSF1, FOXM1, TERF1, CIAO2B, STEEP1, MRGBP, NFS1, DDX27, DNMT1, CDCA8,
IK, TEX10, ACTR6, MRPL50, CCDC59, BRAT1, NDUFS1, NDUFA13, NDE1, HCCS, TUBA3D, MT1B, SHLD2, CNOT9, DNAJC17, MSTO1, MRPL16, LRPPRC, WDR5, SAP18, RARS2, HIGD1A, OLA1, HSCB, SRP9,
YPEL5, TFRC, KRTAP19-6, RRP36, MCM4, RPAIN, NDUFS7, SKA1, MED9, MED7, NUCLEOLIN, POLR1G, BDP1, LIMS3, SFPQ, RSRC2, MRPL57, PFAS, H3-4, SLC7A6OS, PELP1, COX4I1, DMAC2, NLE1, PTP4A1,
H2AC17, HJURP, RNPS1, ZNF236, ARF1, HDAC3, CCNC, ECT2, SNRNP48, SLBP, QRSL1, NUP153, BUB1B, PPIA, RNF4, SPDYE1, POLR3D, NFYC, PPP1R7, PSMD8, SFSWAP, H2BC6, UQCRC1, RPL10, COX10,
LCE1A, NDUFV1, ERI2, EXOC1, CSNK2A1, NDUFA6, MRPL37, PRAMEF5, SKP2, NDUFB1, TPI1, SSX2, MARS2, IFNL2, TMEM258, LARS2, AFG2B, ATP5PF, MYBL2, KRTAP21-1, SRRM1, DGCR8, CENPI, GART, MRPL20,
RAD51C, ENO1, NDUFB4, DIS3, DDX3X, DSCR4, SEC24C, NUDT4, METAP2, SBNO1, PKM, MCM3AP, ZNF207, DNM1L, SINHCAF, ISCA2, TBCC, RNF103-CHMP3, NDUFC1, KRTAP4-4, PRPF3, H2BC11, HSBP1, GNL3L, RBMX2,
GTF3C5, DDX46, IMPDH2, WDR82, CD3D, LYRM2, MRPL11, FSD1L, GTF3C2, RPE, PLA2G12A, TACC3, DEFA4, PPIE, GRWD1, BPTF, DDX6, MRPL44, HAPSTR1, CTNNB1, KRTAP5-11, BOD1L1, ITGB5, INTS8, MRPL17,
CHCHD2, TCOF1, ZNF273, NDUFV2, YTHDC1, KRTAP4-11, DENR, SF3B1, UBA6, SUPV3L1, FUBP1, FDX1, DDX11, FAAP24, EP400, PGK1, MPHOSPH6, POTEE, MRPS31, EXTL2, PPP1CA, NAA30, BNIP1, ZMAT5, NOP10,
SNAPC2, ZC3H8, METTL16, PRR13, RPAP3, PPA1, EIF5AL1, PSMB6, MST1, ATP5MGL, NUFIP1, MRPS10, UQCR10, EXOSC5, CDK2, SUDS3, SLC25A38, COX6C, ZNF587, BCS1L, SPRR1B, SLIRP, MRPS28, SON, EMC7,
TIPRL, TGS1, KRTAP12-4, POLR1D, VDAC3, LENG1, MT1M, H2AC6, SRFBP1, EXOSC1, DHPS, PPP1R15B, OTOP1, NUP35, MRPL55, PTPMT1, XPO1, CLPB, CCT4, CYCS, KRTAP4-12, NDUFC2, DNAJC8, OCIAD1, ZNF85,
TBC1D3F, GOLGA6A, PSMC2, NUP54, COX19, ZNF574, CCDC12, ISY1-RAB43, ELP5, BTAF1, HSPD1, SASS6, CEPT1, H2BC8, PGAM4, KRTAP4-7, VDAC2, PDCL, NDUFS5, CHMP7, NDUFC2-KCTD14, PHF20, STIL, FANCM, PDAP1,
ESCO2, MCTS1, LIAS, DHX33, PA2G4, SERBP1, RTF1, XPOT, RBMXL1, ARHGEF7, UBE2V1, EIF2B1, PTBP1, PRKRIP1, GGTLC1, ARL11, NCAPG2, STXBP3, RNPC3, H2BC5, GTF2F1, RNMT, BUD13, RBM42, EIF4E2,
UFC1, EFNA3, XRCC2, COPS3, PRDX3, CBX3, COIL, PPP1R2, MTO1, PRAMEF11, CMTR1, NDUFAF3, OSGEP, AGPAT5, UVRAG, MRPS18C, ROPN1B, ZNHIT6, PIK3CA, DTWD1, UQCRB, GTF2H1, PTPA, SNRNP40, OSBP,
TARS2, ZNF492, AIRIM, MBTD1, CEP350, LPA, METTL14, LAGE3, HMGA1, TSEN2, YJU2B, POTEI, CRIPTO, LCE2A, NCKAP1, TIMELESS, PITRM1, PAPOLA, SHOC2, SKIC8, EIF3E, LSM11, CENPH, TKT, PRKCI,
SLC25A5, MRPL35, POTEG, SUMO2, TOMM70, SLC39A10, GEMIN7, H3C15, RNASEK, CYB5R4, INTS5, KRTAP4-8, PYROXD1, ANAPC11, EMC2, ACACA, OTUD4, CSTA, TP73, COQ2, ARHGAP11A, IFITM3, AKTIP, NRBF2, COX5A,
EDC4, TPRKB, FAM86C1P, ZFX, WBP11, TAF5, MPI, SSBP1, GPHRB, NFU1, CCAR1, UBE2T, PABPC1, ZNF431, CHMP3, ANKRD49, ATP5MC1, MRPL3, MED1, SEC16A, KDF1, H4C11, TIMM44, DPAGT1, ANKMY2,
SRSF10, MTIF2, RAD1, TIMMDC1, CNOT1, DR1, ERCC6-PGBD3, MRPL39, PTCD3, MRPS34, ZNHIT3, FNTB, EARS2, IMMT, NDUFS3, XAGE3, NOC3L, FKBP1A, INTS12, H2BC13, URB1, SVBP, UBE2K, NRDC, COG3,
RAMAC, SMC2, TSHB, TRAIP, CCDC27, ALG13, CYFIP1, UQCRH, PNISR, CMC2, MRPS30, VPS54, POP7, SPMAP1, GATB, MRPL24, ZNRD2, ZNF181, SSX4, CCDC25, POM121, RGPD2, EGR2, CIP2A, COXFA4,
VHL, FARS2, COX5B, HSF1, CHST8, ATL2, AURKAIP1, DPM1, BORA, GFPT1, TSC2, KRTAP5-5, STRAP, VPS53, HSPA5, TRAM1L1, MRPL58, TEFM, WAC, NUP62, RNF8, P4HA1, NKTR, PRAMEF22, PRP4K,
TTC4, GFER, RERE, SOFU1, HMGN2, ENY2, BTF3L4, AMY2A, TUBB, IL9R, AARS2, MCM10, BAK1, KRTAP5-1, WDR44, SNRPC, VPS50, TBP, CDCA5, WBP1, MAP2K4, UBC, CCDC144A, SEC61B, NACA2,
SRPRB, TAF8, DOHH, BTF3, ZNF98, CNOT7, HK1, PCDHA8, OXA1L, NCAPD2, CDK5RAP3

Screen: Cell-essential genes in MKN28
Genes with a Scaled Bayesian Factor (BF) greater than 0 were identified as fitness genes (hits) for this cell line in this CRISPR screen. The modified BAGEL analysis computed gene-level BFs by the sgRNAs by averaging them instead of summing them. A 5% FDR threshold was used.
Cells: MKN28 (Cancer Cell Line)
Setup: Timecourse, 14 Days
Phenotype: cell proliferation
